Organism: Rattus norvegicus
Source: Enrichr library DrugMatrix
Set type: genes differentially expressed in rat or human cells and tissues after a compound
Resource: https://ntp.niehs.nih.gov/drugmatrix/

Up-regulated or higher (303):
Aadat, Abcb11, Abcc2, Abhd2, Abtb2, Acadl, Acads, Acadvl, Acox1, Acsl1, Acss2, Adi1, Adora3, Akap4, Akr1a1, Akr1c14, Alad, Amacr, Ang, Anp32a, Aox1, Apoa5, Araf, Arf4, Arf5,
Asgr1, Asgr2, Aspg, Tat, Atp5f1c, Atp5mc2, Banf1, Bri3, Bsg, C1qa, C1qb, C1qc, C1s, C2, C3, C4bpa, C4bpb, Ca3, Ca5a, Capn15, Capn6, Cavin3, Cbs, Ccl22, Cd14,
Cd302, Cdc50a, Cdip1, Cdo1, Cebpa, Cela1, CES5, Cfl1, Chst10, Cideb, Cisd1, Cisd3, Clta, Cltc, Clu, Cnpy3, Cope, Cox19, Cox5a, Cp, Cpn1, Csrp1, Cth, Cxcl12, Cyp1a2,
Cyp2a2, Cyp2c6, Cyp2e1, Cyp4f6, Cyp51, Cyp7a1, Dhrs1, Dhtkd1, Dusp3, Ebp, Eci3, Egln1, Ehhadh, Eif4a1, Emc3, Ergic1, Faap24, Fads1, Fbxo9, Fcgrt, Fcna, Fdft1, Fmo5, Ftcd, G3bp2,
G6pc1, Gabarap, Gadd45gip1, Gchfr, Gckr, Ghdc, Gjb1, Gk, Gls2, Glul, Gnmt, Grn, Grpel1, Gsap, Gstt3, Hacl1, Hal, Hand1, Hao2, Hmga2, Hmgcs1, Hp, Hpn, Hrg, Hsd17b6,
HSD3B, Hsd3b7, Icam1, Idi1, Immt, Inmt, Insig2, Itih3, Itih4, Itm2c, Jagn1, Kat2b, Khk, Kmo, Kmt2b, Lage3, Ldha, LOC120102456, LOC366772, Lrp1, Lsr, Ltap1, Lyplal1, Lyve1, Macroh2a1,
Mag, Maob, Marchf6, Mbd3, Mdh2, Mfn2, Mgat3, Mif, Mpp1, Mpst, Mrpl15, Mrpl17, Mrpl18, Mrpl43, Mrps27, Mrps7, Msmo1, Msrb1, Msrb2, Mvd, Mvk, Myh9, Nap1l4, Ncln, Ndufa3,
Ndufb11, Ndufs2, Ndufs7, Nfe2l2, Nherf1, Ninj1, Nipsnap1, Nipsnap3a, Nlgn2, Npc2, Nqo1, Nr0b2, Nr1h4, Nrep, Nsdhl, Nubp1, Oaf, Orm1, Os9, P4hb, Pabir1, Pah, Papolb, Papss2, Pck1,
Pecr, Perp, Pgam1, Pgk1, Pgrmc2, Phlda3, Plbd2, Pon2, Popdc2, Ppif, Ppp1ca, Ppp1r3c, Prelid1, Prodh2, Prph, Prxl2b, Psma1, Psmb10, Psmb4, Psmc2, Psmd3, Psmd4, Psme1, Pts, Pttg1ip,
R3hdm2, Rad23b, Rbm8a, Rdh16, RGD1561181, RGD1564906, RGD1565157, RGD1565889, Rhoa, Rmdn3, Rnf114, Rnf19a, Rnls, Rpl10, Rpl29, Rps10, Rps15, Rps17, Rpsa, Rrbp1, S100a16, Sc5d, Scarb1, Sdf2l1, Secisbp2l,
Selenop, Selenow, Serpina10, Serpina11, Serpind1, Serping1, Sgta, Shb, Shfl, Slc22a1, Slc22a18, Slc25a25, Slc25a3, Slc38a3, Slc8a2, Slpi, Smad5, Smpd1, Snw1, Sod1, Srd5a2, Stac3, Stard10, Stmp1, Sts,
Syf2, Tacr1, Tcp1, Tfrc, Thada, Timm13, Tmed10, Tmed2, Tmed9, Tmem176a, Tmem205, Tmem97, Tprg1l, Tsen34, Tspan31, Tst, Tubb4b, Ubqln1, Ugp2, Upb1, Uso1, Vdac3, Vps25, Vps51, Wbp2,
Wsb2, Ybx3, Zfp598

Down-regulated or lower (297):
Aadac Abat Abhd8 Abi1 Acaa1b Acaa2 Acadm Acly Acox2 Acy1 Adh1c Adipor2 Adtrp Ahcy Akr1d1 Alb Alcam Aldh3a2 Amfr Anapc11 Anp32e Apcs Apoa1 Apoa2 Apoc1
Apoe Arl8b Asic3 Atp5f1a Atp5f1d Atp5mc3 Atp5pb Atp5po Avpr1a Azgp1 Baat Babam2 Bkgd Bnip3l C13h1orf115 C9 Ccdc126 Ccdc47 Cd74 Cdc42 Cdh17 Cdv3l1 Ces1c Ces1e Cfi
Chchd3 Chmp5 Churc1 Clk4 Cmbl Cmpk1 Comt Cops4 Cops9 Cox7a2l Cox7b Cpq Creg1 Creld2 Ctsc Ctsf Cxcl9 Cycs Cyp2c11 Cyp2c22 Cyp3a18 Cyp3a23-3a1 Dab2ip Ddc Dgat2
Diaph1 Dnajb9 Uox Dpagt1 Dpys Dram2 Ebpl Echdc1 Eef1b2 Eif5 Emc2 Enpp1 Erlin1 Etf1 Fabp1 Fabp7 Fahd2a Fam98a Fasn Fcf1 Fetub Fmc1 Fmo3 Fth1 Gamt
Gars1 Gbe1 Gck Gclc Gda Glyatl2 Gnpnat1 Gsta2 Gstm1 Gsta3 Gys2 Herpud1 Hexa HIAT1 Hmgn1 Hsd17b2 Hspa5 Hspa8 Hspe1 Il6r Ipo7 Irf2bpl Ivns1abp Jup Kank1 Katnbl1
Kcna2 Kcne2 Kdelr2 Kgd4 Klf9 Lamp1 Lamp2 Lamtor2 Ldhal1 Lman1 Lmbrd1 LOC120101643 LOC679725 LOC685548 Ltbp4 Lurap1l Mal2 Map2k5 Mat1a Mbl1 Mccc1 Mcee Me1 Mgat4b Mgst1
Micos10 Mogs Mpc1 Mrpl28 Mrpl30 Mrpl41 Mrps35 Mtarc1 Mtarc2 Naxd Ndufa10l1 Ndufa5 Ndufb5 Ndufb8 Ndufv2 Cbfb Nit2 Nnt Nr1i2 Nupr1 Osbpl9 Osgin1 Otc Pacc1 Pbld1
Pccb Pdia3 Pdia4 Pdia5 Pfkfb1 Pgap6 Pgrmc1 Phb2 Phpt1 Pigr Pitrm1 Pklr Plg Plpp3 Polg2 Pon1 Prdx4 Prkd3 Prl3a1 Psma4 Psma6 Psme4 Ptprj Pxmp2 Pxmp4
Rab11a Rab17 Raly Ran Rarres2 Rbbp7 Rbis Rbp1 Rdh5 Rdh7 Rida Rnase4 Rnaset2 Rnf10 Rnf7 Rpl10a Rpl12 Rpl23 Rpl32 Rpl39 Rps19 Rps20 Rps3a Rps6 RT1-Da
Samm50 Sar1b Scp2 Sdcbp Sdf4 Sdhb Sec22b Sec23b Selenof Serp1 Serpina3c Serpina3m Serpina3n Slc37a4 Slc38a4 Slco1a1 Snrnp25 Sod2 Sparc Spcs3 Spp2 Sqor Srd5a1 St3gal6 Stag1
Stat2 Stat3 Stmn1 Sub1 Sult1a1 SULT1C1 Sult1e1 Sumo3 Sv2b Sypl1 Tbca Tgoln2 Timm8a1 Tln1 Tln2 Tm4sf4 Tm9sf2 Tmbim6 Tmcc2 Tmem150a Tmem256 Tmpo Tpt1 Tram1 Trappc13
Tsku Txn1 Txndc15 Txnip Uba2 Ube2l6 Ubl3 Ugdh Ugt2b15 Urah Use1 Vapb Vdac2 Vegfa Vkorc1 Vmp1 Washc3 Wbp1l Wfdc2 Zfand6 Zfp36l1

Gene set: SCH-351591-4.6 mg/kg in CMC-Rat-Liver-1d
